Screen: Cell-essential genes in RD
Species: Homo sapiens
Database: BioGRID ORCS
Description: To identify gene hits at an FDR < 0.05, ORCS estimated FDRs for the CERES Avana dataset using customized gold-standard positive and negative sets of genes. The custom positive set included genes essential in at least 90% of cell lines in both the CERES Avana dataset (PMID:29083409) and the 10 lines included in Bertomeu et al. (PMID:29038160). The custom negative set included genes essential in zero cell lines from one of the two datasets and in <=10% of the other dataset.
Cells: RD (Rhabdomyosarcoma Cell Line)
Setup: Timecourse, 21 Days
Phenotype: cell proliferation
Library: Avana (CRISPRn, knockout, Cas9)
Format: Pool, negative selection
Genes scored: 17670
Analysis: CERES
Hit criterion: Score.2 (FDR) < 0.05
Study: Meyers RM (2017), PMID 29083409

Hits (2131):
PSMB3, EEF2, RAN, GINS2, WEE1, CDC123, POLR2L, RRM2, SNRNP200, TBC1D3C, DPAGT1, SNRPD1, RACK1, CHAF1B, PAFAH1B1, MASTL, PCNA, VPS25, PSMA6, KPNB1, PRPF19, CCT3, SS18L2, RPS20, RPS11,
SPC24, BUB3, POLR1C, RPL4, RPL12, DUT, ATP6V1B2, TXNL4A, CDC23, SNRPB, HNRNPK, AARS1, EIF2S1, GUK1, PRELID1, AIRIM, SARS1, PSMA1, ATP6V0C, SOD1, RFC3, SF1, URB1, SRSF3, CHMP6,
SMU1, NIP7, POLR3A, DHX8, DDX41, COPA, TRMT112, FAU, CDC16, ALG11, NCBP2, RPP21, MYC, YARS1, UTP4, PLK1, TARS1, RPS29, SYS1, CDC45, PPWD1, SNAPC1, HSPA9, PSMB6, ESPL1,
SF3B5, PAK1IP1, WDR18, PSMA3, DTYMK, DBR1, RPL10A, SNRPA1, THOC7, DONSON, DYNLRB1, PHF5A, RSL24D1, OSGEP, MED30, SF3B4, SF3A1, RPS6, SRSF2, SRSF7, RPL27, EXOSC8, FARSB, DHX37, LYRM4,
PWP2, LSM2, PSMG4, PDRG1, LONP1, NEDD8, PSMB5, UBE2N, POLR2B, INTS11, RPP40, RPS15A, PSMA2, CDK7, NEDD1, WDR43, PSMD7, NUDT21, GTF3A, DDB1, CTCF, ATP6V1F, THAP1, ZPR1, ATP6V1A,
KARS1, ARL2, TUBB, RPL37, RPL23, GGPS1, KIF11, TOP2A, LTO1, RPL18, ETF1, CIAO1, ELOB, POLR2E, TIMM10, UTP15, RRM1, RPL9, MED11, RPL8, WDR82, ACTL6A, VCP, POLE2, SF3B3,
ANAPC11, MCM7, RPL19, TRNT1, PFDN2, BIRC5, DNAJC17, POLR2I, PSMD14, PMPCA, ERH, GINS1, ZMAT2, CDC5L, PPP4C, POLR2D, SNRPD2, DAD1, SSU72, ANKLE2, PUF60, MTOR, IMP4, SNAPC3, CLNS1A,
LRR1, CLP1, RBM22, POLR3K, SNW1, TANGO6, BRF2, RUVBL1, PSMA4, DDX47, CENPN, PSMB4, ECT2, WDR55, TRIAP1, UBL5, TRAPPC1, TUBGCP2, CDCA8, BUD31, NARS1, POP5, RPL24, CDK1, CPSF4,
POLR3H, POLD3, RPL7, CCT4, EIF4A1, SDE2, U2AF2, PELP1, NOP58, DTL, SNRPE, RCC1, PSMD4, RPS9, MAK16, RUVBL2, CIAO3, TRAPPC4, RRP12, DDX55, CHEK1, TONSL, DDX56, CDC27, DCTN5,
WDR74, LUC7L3, COPB2, SRP54, HAUS1, PSMA5, CSNK2B, TSR1, RPN1, HAUS5, ALDOA, XPO1, HDAC3, DDX49, RFT1, ZMAT5, KIN, RPA1, NFS1, SNRNP25, COPB1, ORC6, MVK, POLR2A, EIF3A,
TRRAP, EIF5, RFC2, YARS2, UBTF, INTS3, CENPK, EXOSC6, RPS8, PPA1, RNGTT, MTBP, ATP6V0B, H3C15, NOL10, DCTN6, CLTC, RIOK1, POLR1A, TUT1, PRPF8, PMPCB, PRPF31, ATP2A2, CDK9,
EIF1AD, ISCU, ECD, ROMO1, SNRPF, FCF1, RPS16, TBC1D3H, SEC13, POLR2J, NOP9, TOMM22, NELFB, MMS22L, RAD21, USP36, SCAP, COPG1, NOP16, TAF6, EIF2B2, CKAP5, ELL, TRAIP, VARS1,
PSMC3, CPSF1, SNRNP27, YKT6, NRAS, KIF23, PHB2, PRC1, RMP64, SPOUT1, CCNA2, RPS13, AURKB, UFD1, XRN2, SAE1, GTF2A2, HARS1, ARCN1, RSL1D1, GTF2B, MIS18A, XRCC6, RABGGTA, MED8,
PLK4, EXOSC4, ALG1, SEH1L, TINF2, WDR12, INTS9, TNPO3, CENPW, EIF3CL, RNPC3, USP8, CENATAC, MRPL21, PSMD3, TAF1C, XAB2, CHMP2A, QARS1, POLR3B, CSE1L, RBM25, GPN1, PAXBP1, RPL36,
NDC80, NUF2, SAP30BP, NMD3, SNAPC5, BUB1B, MCM5, SAP18, PCID2, SUPT6H, CRCP, SSRP1, NOP2, TOP3A, CNOT3, ARMC7, CARS1, TAMM41, SFPQ, GPN2, SF3A2, STX5, TBCB, RPL32, SRP14,
PRPF38A, CHMP4B, NCAPG, RPS19, TBCD, SBDS, TRAPPC3, DNAJC11, PSMG3, CDIPT, SBNO1, TCP1, INTS5, RABGGTB, WDR7, EMC3, RPAP1, CDC20, ANAPC4, COPS6, BMS1, EIF3E, PSMC5, PCBP2, HEATR1,
CFAP298, SLC39A7, RACGAP1, NOL9, MED9, HSD17B12, BORA, PGS1, RPLP2, OIP5, AFG2B, NUP93, NOP56, SNRPC, RPL27A, LSM8, RPS17, WDR1, UBE2M, HYOU1, TXN, GAPDH, PIK3C3, HNRNPH1, COPE,
RAE1, EIF3B, FNTB, ZNHIT2, IMP3, ELP6, NOP10, UPF2, EIF5A, WDR5, PPP1R8, DYNC1H1, U2AF1, NPLOC4, PSMB2, SNRNP70, RRS1, SHQ1, SEC61A1, SNF8, DDX54, WDR77, DDX10, POLR2C, DYNC1I2,
CHD4, PRPF38B, CPSF2, POLE, BYSL, FOXD4, EIF3I, LETM1, NMT1, DHX33, UBA3, DHDDS, TTC27, YJU2, PABPN1, CCT2, PSMA7, RPL31, ACTR10, PRMT1, TBCA, PRPF6, METTL16, LSM7, NUS1,
PRIM1, RPL11, DDOST, BUD23, MIS18BP1, RPL5, MDN1, TRAPPC11, PPIL4, SCD, GEMIN5, EXOSC2, USPL1, PPP2R1A, RPS3, UBA2, MED4, PSMC2, POLR3F, FBL, HAUS6, PRELID3B, RPS25, PHB1, TBL3,
ALG2, GRPEL1, SMC3, CPSF3, TICRR, ELP3, EPRS1, ARIH1, ANAPC2, NSF, BRF1, PDCD11, RPA3, CHMP5, RPP14, TIMELESS, GTF2A1, EIF3D, RPL18A, ACTR1A, POLR2G, RPL7A, HNRNPU, RBBP5, ISY1,
NOL6, COG3, UBE2I, POLR1H, CSTF1, SNRPG, SMC2, SNU13, VPS33A, MCM4, POLD1, RTCB, MTREX, NCBP1, TUBG1, NHP2, GTPBP4, GEMIN6, RPS14, WDR3, WDR75, COPS3, ATP1A1, EIF4A3, SUPT5H,
PFDN6, INTS1, MCM2, IARS1, EEF1A1, INTS4, HSPD1, RPS18, WARS1, SMG1, RPAIN, SMARCB1, PSMD6, NIFK, AFG2A, RPL3, CDC6, PMF1, PCBP1, NVL, NAT10, BCL2L1, SCFD1, TUBGCP4, NXT1,
UTP20, NSMCE1, CHCHD4, BRIX1, NUTF2, TARDBP, NLE1, ATP5F1D, ESF1, SLC7A6OS, ATP5F1E, DPH3, SF3B2, SYMPK, CDT1, PRPF4, HSPA5, RPL14, ATP5F1B, VPS13D, NAA50, PTPN23, NUP133, H2BC11, SRBD1,
SNRPD3, ELP5, CDAN1, SNAPC2, SNRNP35, EMC7, RBM39, EMC1, VPS51, MRPS21, GSPT1, COPS5, RPS24, PFN1, MED17, EXOSC5, ZNF830, RANGAP1, RPL26, RPLP0, POLA2, TOMM40, NOC4L, RCL1, RPS27A,
DHX15, TIMM44, DDX42, PAM16, NOB1, INCENP, SRSF11, NUBP1, RBM8A, PLRG1, CRNKL1, GPN3, NXF1, CDCA5, YRDC, SRSF1, TTK, TPT1, ATP6V1E1, SLU7, SRP72, GTF2E1, VPS28, FEN1, FLII,
DARS1, RNMT, RPP30, MFAP1, PREB, TBCC, PPP1R2, FARSA, VMA22, ALG14, EIF3M, CCNH, EIF4G2, NAA15, RPS28, ATP6V1D, CCT5, PSMD13, EEF1G, RPL35, RAD9A, RRN3, SART1, GPS1, WBP11,
RPL17, SACM1L, SMC4, IARS2, RIC1, EXOSC10, RPL13, COPZ1, PSMD2, GNB1L, MRPL12, KAT8, DCTN3, SRFBP1, TTC4, MARS1, RBM28, PDCD2, ANAPC1, TAF10, TRAPPC8, POLR2K, TUBGCP3, NRBP1, PKM,
RFC5, GINS3, PELO, CYCS, TIMM13, CCNK, UTP23, VMA12, ZBTB11, CDC42, SF3B1, CHMP3, EXOSC7, LSM6, BANP, PSMG1, ATP5F1C, CEBPZ, NSA2, CWC22, THOC3, CINP, PPP1R12A, NOC3L, HINFP,
MRPL57, CHORDC1, MAD2L2, CTDP1, NBAS, MBTPS1, EIF2B1, RTTN, METTL14, PSMB7, AURKA, EFTUD2, NSMCE3, MRPL10, HMGCS1, EXOSC3, ZC3H18, OSTC, RPS15, KRR1, ATL2, CDK6, SNUPN, GINS4, CNIH4,
EIF2B3, SMG6, TSG101, SPCS2, RPL15, RPL37A, ATP6V1G1, MEPCE, TPX2, METTL1, SPCS3, DIS3, MED6, USP5, CIAPIN1, POLR2H, H2BC14, ISCA2, RPL38, MCM6, MRPL43, RPS12, AKIRIN2, NUP205, GMPPB,
SMN2, HAUS4, KANSL3, MNAT1, TARS2, TAF5, EIF3G, SUPV3L1, PPP2CA, PSMG2, NUP85, ACTR8, FIP1L1, SOD2, PPAN, UBR4, MED18, ABCE1, CDC7, ZC3H8, SUPT16H, RBM17, ATP6V1C1, POLR1B, SRP9,
LSM3, URM1, CIAO2B, CDC37, POLD2, PTPMT1, KRABD5, PSMC1, HAUS3, NACA, NRDE2, CYB5B, PCF11, RBM48, MRPL39, SASS6, COPS4, SPC25, HNRNPM, GGTLC2, RRP7A, CUL2, FDXR, HSPE1, MZT1,
H2BC6, ERCC2, FMC1-LUC7L2, AFG3L2, WDHD1, COQ4, SF3A3, UBAP1, MCM3AP, PES1, RBM14, CHAF1A, TUBGCP5, UQCRH, MARS2, PI4KA, ELP1, ATP5ME, TAF7, HNRNPC, GARS1, SPRTN, GNL2, RBBP4, RBBP8,
H2BC13, CCDC86, AQR, TSEN54, POP7, DMAP1, SGF29, ANAPC5, TMA16, ZBTB35, PPP1R10, POLR2F, VPS18, PRPF3, SYF2, EBNA1BP2, PPIL2, ZCRB1, CACTIN, NAA20, MED22, MRGBP, NUDC, DOLK, MIS12,
CTBP2, PSMD11, PDAP1, PNPT1, STAMBP, POLR1E, CRLS1, RPS5, IPO7, SGO1, NAE1, UTP11, DNAJA3, METTL3, SRRT, INTS7, CEP43, NUP88, H2BC4, NDOR1, UPF1, DOHH, CHCHD1, SMARCE1, RBM19,
NCAPD3, HARS2, EIF4E, EIF3H, SNRNP48, VMP1, CSTF3, GET3, BOP1, CTNNBL1, ATR, RRP15, LSG1, MPHOSPH10, NDUFAB1, MOCS3, NFYC, ILF2, PABPC1, NOP14, POLRMT, GNL3, PLA2G10, MED1, GET1,
SEM1, HSCB, VHL, DNAAF10, RPN2, TTI1, THG1L, PRMT5, CTU2, CCT8, RAD51D, IK, RPL23A, TAF8, TELO2, MRPS24, NDUFS5, GTF2H4, BANF1, DHPS, LSM11, HSPA8, RRP1, POP1, NOM1,
RPS23, CDC73, MVD, MRPL33, VIRMA, PFDN1, RPTOR, CDK11A, MRPL49, ARF4, TFIP11, MAD2L1, LSM5, XPO5, LARS1, GEMIN4, GFM1, CHERP, TXNL4B, MCM3, PPP1R11, CEP152, PHAX, SETD1A, MRPL17,
DDX23, LARS2, MRPS6, WDR33, NOL12, MMS19, DNM2, VARS2, ADAT2, ATP5MF, CUL1, TMEM258, PRKRA, TRMT5, SRP19, RMI1, DDX27, PGAM1, CNOT1, MTPAP, ILF3, PSMC6, MRPL14, CAPZB, RAD51,
RPF2, PPP1CB, EIF4G1, PSMB1, HJURP, TPI1, RTF2, NCAPH2, KTI12, KRI1, POLR1F, ACTB, INTS8, ZNF207, CMPK1, URI1, THOC1, SRRM1, GFER, NCAPG2, DDX59, EP400, TPRKB, ESS2, PRPF40A,
MRPL38, CENPA, MRPS23, RPS7, DDX24, HYPK, TOPBP1, PRORP, POLR3C, DDX51, MRPS11, WDR24, SRF, THOC5, ST20-MTHFS, TTI2, HGS, NELFA, SRSF10, TFB2M, MYBL2, SART3, NCAPH, DNM1L, ZNF574,
NCAPD2, MYOD1, POLR3D, ICE2, TOP1, PSMD1, UBC, FBXO5, VPS41, SNIP1, H2AX, TOMM20, XRCC5, GRWD1, RAD17, MAT2A, RNF4, RTRAF, UTP3, SKP1, PPP1R15B, ANAPC13, TAF1B, MRPS16, BRCA2,
STRAP, ABCF1, SUMO2, ANKRD20A2P, TUBA1B, MED7, TMED7, YJU2B, TBCE, GTF2H1, MRPL16, LTV1, ALYREF, PSMD12, MRPL55, DCTN2, GTF3C6, RPL34, SKA3, PIK3R4, IFITM3, MRPL45, SDAD1, NUBP2, POLR3E,
RPSA, 729574, MRPL41, MED26, RPLP1, MRPS5, MRPS31, MRPL53, RBBP6, TSEN2, MRTO4, MRPL19, EIF3F, EFL1, KIF18A, IPO11, GTF2E2, H2AC20, PSMC4, EIF6, TP53RK, DSN1, ELP2, SDHD, PRRC2A,
CCDC174, UNC50, RPS3A, TERF2, PPP1R7, JAZF1, PGD, COPS2, DENR, ATP5F1A, FARS2, WDR25, MRPS7, CTR9, SRCAP, RGPD6, EP300, HNRNPL, ZNG1B, GTF2F2, WDR4, RARS2, MRPL28, PPP6C, UTP18,
SENP6, NDE1, NDUFA2, AGAP6, RPS2, NPAT, MFN2, SF3B6, SMG5, C19orf25, EXOC3, RBMXL1, EIF2B4, ATP6V1H, COPS8, GOSR2, NDUFA8, RIOK2, EIF1, EMC4, NAPA, MICOS10, YEATS4, RPA2, TEX10,
MRE11, YEATS2, KCMF1, ZNF559, SLC35B1, SREBF2, PNKP, BRD4, MRPS14, RPP25L, TUBGCP6, AP2S1, WDR70, NRF1, RNPS1, DCTN4, RPL7L1, DDX11, FDPS, SMC6, ORC4, MED21, GTF3C1, NUP214, SRP68,
RPP38, AHCTF1, KAT5, ANAPC10, PWP1, E4F1, UTP25, DDX19A, NOL8, CSNK1A1, MRPL34, ANKRD11, STX18, CMTR1, SPDL1, DNAJC19, VPS36, AK6, NDUFB4, GBF1, INTS6, FAF2, TEDC2, RPE, ZBTB17,
AATF, MST1, TICAM2, SEC61G, MTCH2, TUBE1, NUP62, TSPYL5, POT1, SFSWAP, MAU2, DDX6, NOTCH2NLA, SURF6, MRPS27, YAE1, MRPL4, GAK, TIMM9, NAA35, CENPH, THAP11, ANAPC15, COX5A, CWF19L2,
RGP1, BNIP1, ZNHIT3, U2SURP, FAM25G, CCT7, FXN, NAA25, XRN1, ELAC2, SKIC8, ZNF492, NDUFAF8, TPR, STIL, CCNB1, PPP2R3C, NOL11, TEDC1, ACTR2, KNL1, CEP192, NUP155, TNNT2, LRPPRC,
GLE1, TTC1, SMNDC1, VRK1, FAM86B1, SCAF4, DHX9, ACTR6, NUP160, RPS19BP1, OR4F4, SARS2, LSM4, PPRC1, TMED2, RUMY2, SON, EARS2, MED28, HEMK2, EPC2, RPAP3, EXOSC1, CENPT, EXOSC9,
DDX1, ARGLU1, BDP1, DHX16, PDCD7, NBPF3, NDUFS1, UQCRC2, USP14, LIN52, MRPL18, ATF4, MRPL27, KCTD10, POTEG, DNAJC9, HSF1, ZNF254, HLA-C, H2BC3, HMGN2, ZNF407, UBE2L3, ACSL3, RARS1,
FTSJ3, METAP2, NDUFA6, GTF2H2C, INS, USP39, CHMP1A, PAF1, RPS27, GOLGA6A, TWNK, EMC6, BCLAF1, AURKAIP1, LAMTOR1, XRCC3, VPS16, COX7C, VPS54, LENG8, NSMCE2, ATRIP, RPL30, IFITM2, FNTA,
CEP85, MRPL35, RBAK-RBAKDN, RPAP2, ARFRP1, NELFCD, TLN1, TADA3, DDX20, C19orf53, AP2M1, MRPS12, DDX18, INTS2, SNAPC4, NHLRC2, TOMM70, RFC4, RNF168, ZNF335, INTS14, ACO2, PRP4K, TIMM29, PNN,
WNK1, RPL17-C18orf32, MRPL15, TFAM, BUB1, TRA2B, ORC5, GLRX5, DNLZ, CRAMP1, DIAPH3, NDUFS8, OSBP, KRTAP4-2, SMC5, PPARGC1B, FAM32A, POLG2, NDUFB8, PMVK, EMC2, HMGCR, ORC1, POC1B, IPO9,
MCRS1, C9orf78, MRPL32, TSEN34, DAP3, AHCY, YBX1, PUM1, ELOC, WDR46, MRPL36, VPS52, KRTAP5-7, CFAP20, COG2, LAMTOR3, RNF8, HSP90AB1, TRMT61A, TRAPPC5, NSL1, MRPS22, DHX36, CHTF8, NUP43,
ACIN1, NDUFB6, TAF2, COQ2, LAMTOR4, SKP2, PPIL1, NOL7, CYC1, PTPA, DICER1, TGS1, OST4, ATP5PF, ATP5PB, REV3L, DPY19L2, EIF4B, MRPL22, CPSF6, SRPRB, SPDYE1, SAMM50, GOLGA8K, HAMP,
MIOS, URB2, COG1, ZC3H13, TCERG1, LCE1C, PTCD3, ENO1, TSFM, RAB6A, EIF2B5, UROD, COX5B, NUP98, INTS10, NPM1, DOLPP1, MRPS10, MRPL20, MYBBP1A, GTF3C4, TIPIN, NUMA1, NDUFS2, CCDC59,
CENPE, ARMC5, ACLY, DHX38, MRPS18A, DNAJC13, EWSR1, DIMT1, H2AC13, NDUFA11, GTF3C5, CYB5R4, PRPF18, GAR1, ICE1, SRRM2, WBP1L, TSC22D2, CFD, GTF2H3, YTHDC1, LCMT1, PTCD1, ZCCHC9, CCDC137,
SNRNP40, AQP7, MRPL23, TRMT10C, SEC62, CEP131, ADSL, AAMP, MRPS35, GALP, PPIH, DCPS, UBE2C, H2BC10, RPL36AL, ATPAF2, COASY, UQCRC1, INO80, NOC2L, DNAJC8, MRPL47, MRPS34, RTF1, PTBP1,
KPNA6, H2BC15, UFM1, INTS15, SMARCA4, LSM12, RPF1, MRPL3, POU5F1B, IFT70A, TADA2B, COX17, KANSL2, CDC40, PHF12, SLC25A26, PPA2, RPL6, RNF40, BCAS2, ZNF468, ERAL1, PSMD9, WSB2, EIPR1,
RCOR1, RAC1, ADAT3, NPB, ZFP69B, ZSCAN20, MRPS18B, ATP6V0D1, MRPS26, NFYB, ZNF253, POC1A, VPS35, ABT1, NOP53, COG8, KLC2, NDUFAF3, MED19, GABPB1, CENPC, PKMYT1, PSMD8, PDPK1, VPS37A,
PIK3CA, NKAPD1, SPATA31A6, PAX7, SUGP1, GOLGA6L1, UBE2D3, TUBB8, SRPRA, PSME1, SSBP1, NUP107, CTPS1, CCT6A, TFRC, PPP4R2, HAUS8, TUBA1C, OTOP1, DRG1, THAP12, POMP, DPH6, ORC3, USE1,
SDHC, UQCRB, TUBD1, MRPS9, MED20, NUP54, NDUFB9, ATP5MG, BTBD9, GLRX3, RCC1L, NIPBL, MRPL51, MCM10, BUD13, ZNHIT6, POLG, RPS21, HEXIM1, RBM42, NDUFC2, OR1D2, SP2, DPH2, PFDN5,
RPUSD4, COA7, DYNLL1, UTP6, OR2T5, TIMCC, CNOT9, GTF3C2, DR1, MED25, SLC25A10, LCN10, MRPL40, PPIA, ISG20L2, PDE4DIP, UQCRQ, ERCC3, OR11H1, ANLN, LAMTOR2, EXOC4, MRPL2, RRAGA, MED10,
MYO1H, ACD, DCTN1, BAP1, LRRC37A3, DDX46, TIMM23, NUP153, GTPBP2, NOPCHAP1, RRP9, MCMBP, PPIE, BRCA1, TBC1D3B, DHFR, IRS1, XRCC2, NR2C2AP, MRM2, POLR1G, MED15, OPA1, TUSC2, STT3A,
ATXN7L3, CPOX, EIF2S2, CASC3, CYP4F11, GMPS, OGA, KLHL11, ELOA3BP, MRPL9, COA5, TRIM28, NOS1AP, COG7, COX6C, SDHAF2, DCLRE1B, JMJD6, NCKAP1, SOCS3, CFDP1, MTG2, RPL28, DDX52, GTPBP1,
RPL41, MRPL24, NSUN4, NDUFA10, MIMS1, SETD2, EEF2KMT, SPTSSA, MZF1, H2AC18, EEF1AKMT2, TMEM184A, SIN3A, TRMT6, TMX2, HSP90B1, TRIT1, PISD, SRD5A3, GSTT2B, NUP58, CBLL1, SLC39A10, AASDHPPT, ASS1,
ZNG1C, CDK2, ZEB2, ATP5PO, TRPM7, ZW10, RBM33, SDC1, OXA1L, INO80B, KIF20B, MRPL13, GJA3, PARS2, FERMT2, HMGA1, BARD1, CWC25, LPA, ALG1L1P, OR2T3, NAF1, MIX23, CD2BP2, SPDYE2,
MED27, BTF3L4, MRPS28, AGAP5, TTF2, MRPL46, RAD51C, GET4, PC, PYROXD1, PNO1, NDUFB10, UQCRFS1, C1D, LSM10, H2AC4, TERF1, EXOC5, TADA2A, NDUFB7, BRAT1, SETD5, ATG3, COQ5, NBEAL1,
UBA52, HIRA, MAX, H2AC8, SHOC2, TEPSIN, MED31, BRD8, NDUFB3, TAF1A, DDX21, TFDP1, OGFOD1, NAPG, H1-4, GTF2I, SUPT20H, NUFIP1, YY1, GPI, FRG2, DDX39B, DPH1, ZFC3H1, NDUFAF1,
RNF20, EGLN2, PYM1, FAM133B, CHMP7, SNAI2, H3C13, CTDNEP1, VPS39, SREK1, DMAC1, CAMLG, NDUFS3, PALB2, KDM2A, SLF2, TBP, CACNB3, ZNF676, VEZT, LDB1, GOLGA6L6, MRPL50, EEF1B2, RTEL1,
MIPEP, PRODH, GADD45GIP1, PITX3, ACOT12, PCYT2, NPEPPS, LSP1, TTC14, H2AC12, KANSL1, ZNF367, PNISR, SEC16A, NPIPA1, SEC63, CDS2, RINT1, RSRC2, CARS2, RAF1, CHTF18, PRKRIP1, NDC1, CEP97,
VPS45, DIDO1, SH3PXD2A, UBXN4, CDK4, ELP4, TPP2, OR1J1, ARHGAP1, H3-5, TMEM127, NPIPA5, COG6, SFR1, ERVW-1, TCFL5, HSPE1-MOB4, GEMIN7, TAF12, PET117, TEFM, DDX5, GSTM4, GMNN, COG4,
TMEM41B, ZNF442, CHLSN, QRSL1, RBX1, DERL2, PDCD6, CPAP, WDR59, SLIRP, EPN3, POGZ, LINC03124, BBLN, CLSPN, BCAR1, RNASEH2A, MYCBP, ARPC3, ZNF763, COX15, PTDSS1, HCRTR1, OR4F21, SLC25A3,
OR1E2, PSD4, SLC39A5, MIDN, BHLHA15, BCS1L, CNOT2, RHOQ, NME6, H3C11, CXCL14, VPS29, ASF1B, HECTD1, RFFL, CYP2A13, RPUSD3, IBA57, NUBPL, NDUFS7, SNAP29, VPS72, GLMN, H2BC21, TBL1XR1,
ZNF317, GSDMA, NEUROG3, WTAP, RAC3, DDX19B, TYMS, EIF3L, ETFB, SYT5, KMT5A, MRPL37, CCDC78, FASN, DSCR4, NELFE, SEC61B, H3-3A, CPNE7, GTF2H2, TIMM22, NDUFAF7, USP17L5, TXNRD1, TADA1,
BTF3, TUBA1A, MGAT1, TACC3, INTS13, SELENOI, KRTAP5-9, RB1CC1, STON1-GTF2A1L, ARL8B, MTRNR2L8, ZFP90, NPHS1, SLC7A8, ATP2B1, TMEM242, TRNAU1AP, PLEKHN1, UBE2G2, ABCB10, TOR2A, CCND3, SLC25A1, PSAT1, ACACA,
RFC1, OVOL2, NRDC, TAF3, PITRM1, UNC45A, TAF1D, OR4K1, FNBP4, ATG10, PDSS1, PPME1, MSL1, IPO13, EBF3, RANBP2, CEP55, PTTG1, CNN2, SDHB, AKIRIN1, PSTK, WDR36, HMGB1, MRPS25,
ATP5PD, NDUFB2, ZNF236, BCL9, PPY, PRAMEF17, NUDCD3, ZNF692, STARD7, TRIM49C, DNMT1, OR5K2, MTRF1L, ZNF816-ZNF321P, SEPHS2, GOLGA8N, NUCLEOLIN, YTHDF2, CHD8, DPM2, USP10, NBPF15, PRPF39, YME1L1, CAP1,
TMED8, OR2T29, CAPRIN2, NUCB1, RIF1, TAF6L, PTK2, BRPF1, ST13, KMT2D, HOXD13, SEPHS1, CEACAM6, EPG5, MED29, SLC25A18, PPAN-P2RY11, TAF4, NDUFA9, LTBP3, CRKL, SIX1, H2BC18, DXO, GABPA,
ENDOG, FIS1, PDS5A, ARID1A, SPTLC1, SLC22A25, KDSR, POTEC, ZMYND19, PFDN4, MTERF3, TUSC3, WNT6, PGPEP1, ATG9A, NPM3, DBF4, NGDN, BHMT2, MRPL54, MRPS30, CTU1, DROSHA, FSAF1, PRDM10,
ADRM1, UQCR10, RICTOR, SUGT1, EIF5AL1, NDUFV1, LENG1, DMRTA2, NFRKB, IGF1R, DNAAF5, PPP1CA, RPL13A, MTG1, AP3B1, PGLS, SYT15, DDX28, USH1G, GPHRA, C11orf68, EED, SLBP, SSBP3, RRP36,
SERBP1, ENSA, TEN1, MAGOH, SMARCA5, ARID3A, CREB5, FOXD4L6, MANF, FASTKD5, SPAG5, MLST8, H2AC14, CYS1, CLUH, TMA7, TEAD3, MRPL30, VPS37C, CCAR1, FPGS, MYADM, IMPDH2, RND1, REV1,
B3GNT4, NGRN, LURAP1L, CYFIP1, DYNLT4, SRSF6
